Set: Disulfiram
Species: Homo sapiens
Database: Enrichr library LINCS L1000 Chem Pert Consensus Sigs
Set type: genes differentially expressed after treatment with a drug or compound
Resource: https://maayanlab.cloud/sigcom-lincs/#/Download

Up-regulated or higher (245):
ACTN4, ADM, AHNAK2, AIM2, AK1, AKR1B1, AKR1C2, ALAS1, ALDH1A3, AMPD3, ANXA5, AP1S2, APBB2, ARHGEF2, ASNS, ATF3, ATG101, AXL, BAG3, BASP1, BTG1, C1QA, CA2, CAV1, CAV2,
CAVIN1, CCN1, CCN2, CD163, CD40, CD55, CD59, CDC34, CDC37, CDKN1A, CEACAM8, CEBPB, CHORDC1, CITED2, CLEC2B, CLTB, COL6A2, COTL1, CRISP3, CRYAB, CTSL, CXCL1, CXCL10, CXCL11, CXCL2,
CXCL8, CXCL9, DCBLD2, DDIT3, DEFA4, DKK1, DLC1, DNAJA3, DNAJB1, DNAJB2, DNAJB4, DNAJC2, DRAP1, DUSP5, EGR1, EGR3, EIF5, EIF5A, ELL2, EPHA2, EPS8, EXT1, FABP4, FHL2, FN1,
FOS, FOSB, FOSL1, FOXD1, FXYD5, G0S2, GADD45A, GADD45B, GCLM, GEM, GNG11, GOLT1B, GPRC5A, GPX3, GREM1, HBEGF, HERPUD1, HES1, HLA-DQA1, HMOX1, HPCAL1, HSPA1A, HSPA6, HSPB1, HSPH1,
ID1, ID2, ID3, IDO1, IER3, IER5, IFRD1, IFRD2, IL11, IL18, IL7R, INHBA, ITGA3, ITGA6, ITPRID2, IVNS1ABP, JMJD6, JUNB, KCMF1, KCNN4, KLF2, KLF5, KLF6, KPNA4, KRT14,
KRT17, KRT5, KRT7, KYNU, LAMB3, LIF, LOXL2, LPL, LRP12, LY96, MAP3K7CL, MAP7D1, MCL1, MET, MGLL, MMP1, MOK, MOXD1, MT1E, MT1F, MT1G, MT1H, MT1HL1, MT1X, MT2A,
NAMPT, NNMT, NPC1, NR4A1, NR4A2, NUP58, NVL, ODC1, OGFRL1, OSER1, PANK2, PAWR, PDLIM4, PEA15, PFDN2, PHLDA1, PHLDA2, PLAT, PLAU, PLAUR, PLIN2, PLK2, PMAIP1, PMEPA1, POLR2I,
POPDC3, PPARG, PPIF, PPP1R15A, PRMT1, PRNP, PSMD12, PTP4A1, PTX3, RELB, RFTN1, RGCC, RGS2, RND3, RRP12, RSRC2, RTN4, S100A2, S100A8, S100A9, S100P, SCG5, SDC4, SERPINB2, SERPINB5,
SERPINB7, SERPINE1, SFN, SGK1, SH2B3, SIK1, SLC20A1, SLC3A2, SLC43A3, SLC6A15, SLC7A11, SLIT2, SLPI, SNAPC1, SNRPB, SOCS2, SPAG9, SPHK1, SPRY4, SQSTM1, STAM, STC1, STIP1, STK17A, TBC1D9,
TCN1, TFPI2, TGFBI, THBD, TIMP3, TMEM158, TNFAIP6, TNFRSF12A, TRIB1, TRIB3, TRIP6, TUBA4A, TUFT1, TXNRD1, UBE2M, UBE2S, UPP1, VEGFC, WTAP, ZRSR2

Down-regulated or lower (249):
ABAT, ABCC4, ACACA, ACAT2, ACKR3, ACSF2, ACSL5, ACSM3, ACTA2, ACTG2, ADCY1, ADD3, ADO, AKAP7, ALB, ALDH5A1, ALDOC, AMACR, ANXA4, APOA1, APOA2, APOB, APOC3, ASAH1, ASB13,
ASRGL1, B4GAT1, BCHE, BCL11A, BNIP3L, BPHL, C1QTNF3, C2CD5, CBR4, CCNF, CCNG1, CD99, CDH1, CDKN1B, CELSR2, CHCHD7, CHMP6, CIAO3, CLU, CNDP2, COG7, COL1A2, COL3A1, COL4A5, COL5A2,
CPS1, CRIP1, CST3, CTNNB1, DAPK1, DBI, DDHD2, DDX3Y, DEPTOR, DHCR24, DIO1, DLK1, DMXL1, EFR3A, EIF1AY, ELOVL6, EPCAM, EPS15, ERBB4, ERLIN2, ERMP1, EXTL2, F13A1, FAR2, FGFR3,
FKBP11, FKBP9, FTO, FZD5, GALNT1, GALNT11, GALNT12, GAS1, GINS1, GJA1, GLDC, GLUD1, GLUD2, GMPR, GNPTAB, GOLGA8A, GOLGA8H, GPC3, GPM6A, GPM6B, GPRC5B, GRAMD1C, GREB1, GSTA4, GSTK1,
GYG2, HADH, HEPH, HERC5, HGSNAT, HMGN4, HNMT, HOPX, HPGD, HSD17B11, HSD17B4, ID4, IDH1, IFI27, IFI6, IFIT1, IFITM1, IGFBP2, IL17RB, IMPA2, IQGAP2, ISG15, ISOC1, ISYNA1, ITGAV,
ITGB3BP, ITM2C, KAZN, KCNJ16, KDM5D, KLRK1, KRT19, LGALS3BP, LGR5, LIPA, LPCAT1, LTBP1, LUM, LY6E, MAF, MAMLD1, MAN1A2, MAOB, MAP1A, MAP2K6, MATN2, MEIS1, MEIS2, MGP, MLEC,
MPPED2, MRTFB, MXI1, MXRA5, MYB, MYCN, MYO5C, NDP, NDRG3, NIPSNAP2, NNT, NPIPB3, NSG1, NTS, OPN3, PCCA, PCCB, PCSK1N, PCTP, PCYOX1L, PDGFRA, PDZK1, PEG3, PGM1, PIK3C2B,
PIK3R1, PIP4K2A, PIR, PLCB1, PLGRKT, PLSCR4, PMEL, POSTN, PPM1H, PRKCB, PROM1, PRR15L, PRUNE2, PTN, QPRT, RAB25, RCBTB2, RLN2, RNASET2, RPS4Y1, SCD, SCGB1D2, SELENOP, SEMA5A, SEMA6A,
SEPHS1, SERINC5, SERPINA1, SH3BGRL, SH3YL1, SHLD2, SHTN1, SKP2, SLC15A2, SLC1A1, SLC35E2B, SLC5A6, SMYD3, SNX4, SORD, SORL1, SPINK1, SPINK2, SPON1, SRSF6, SSBP2, STAU2, STON1, SUB1, SUCLG2,
TARBP1, TARDBP, TARP, TF, TMEM135, TMEM14A, TMSB15A, TMT1A, TSPAN6, TST, TTC3, TTC39A, TXNIP, TYRP1, UGDH, UGT2B28, VTCN1, WFDC1, WIF1, WT1, WWOX, ZDHHC6, ZFP36L2, ZMYM4
